Organism: Homo sapiens
Source: Enrichr library LINCS L1000 Chem Pert
Set type: genes differentially expressed after treatment with a drug or compound
Resource: https://clue.io/

Up-regulated or higher (33):
- ABAT (4-aminobutyrate aminotransferase)
- ADH5 (alcohol dehydrogenase 5 (class III), chi polypeptide)
- ANP32A (acidic nuclear phosphoprotein 32 family member A)
- ASRGL1 (asparaginase and isoaspartyl peptidase 1)
- ATP6V0E1 (ATPase H+ transporting V0 subunit e1)
- C2CD5 (C2 calcium dependent domain containing 5)
- CCND2 (cyclin D2)
- COL8A2 (collagen type VIII alpha 2 chain)
- CPED1 (cadherin like and PC-esterase domain containing 1)
- CROCC (ciliary rootlet coiled-coil, rootletin)
- CUL9 (cullin 9)
- CYP2W1 (cytochrome P450 family 2 subfamily W member 1)
- DCAF10 (DDB1 and CUL4 associated factor 10)
- DECR2 (2,4-dienoyl-CoA reductase 2)
- DNAH9 (dynein axonemal heavy chain 9)
- DPT (dermatopontin)
- ERLIN1 (ER lipid raft associated 1)
- GREM2 (gremlin 2, DAN family BMP antagonist)
- GRID2 (glutamate ionotropic receptor delta type subunit 2)
- ITCH (itchy E3 ubiquitin protein ligase)
- JUN (Jun proto-oncogene, AP-1 transcription factor subunit)
- KCND3 (potassium voltage-gated channel subfamily D member 3)
- KLHL26 (kelch like family member 26)
- MNAT1 (MNAT1 component of CDK activating kinase)
- PPARG (peroxisome proliferator activated receptor gamma)
- RBM15B (RNA binding motif protein 15B)
- SNCA (synuclein alpha)
- SULT1E1 (sulfotransferase family 1E member 1)
- TAOK2 (TAO kinase 2)
- TGFB2 (transforming growth factor beta 2)
- THAP11 (THAP domain containing 11)
- UBQLN2 (ubiquilin 2)
- UCP3 (uncoupling protein 3)

Down-regulated or lower (10):
ATXN7L1, PHGDH, CARMIL1, HSPH1, CRB1, AMDHD2, PNMA2, NPRL2, MELK, CDC45

Gene list: CPC006 A375 6H-tpca-1-10.0
